# CRCGN017_MCF10A.WT.HP_24H:M13

Organism: Homo sapiens
Source: Harmonizome dataset Carcinogenome Chemical Perturbation Carcinogenicity Signatures
Set type: small molecule perturbation
Association: gene-small molecule perturbation associations by differential expression of gene following small molecule perturbation
Measurement: gene expression by L1000 assay

2-amino-5-(5-nitro-2-furyl)-1,3,4-oxadiazole 99.95 um perturbation at 24 h in MCF10A.WT.HP (Carcinogenome)

Increased expression (55):
- TXNRD1 (thioredoxin reductase 1)
- HMOX1 (heme oxygenase 1)
- CNRIP1 (cannabinoid receptor interacting protein 1)
- ST3GAL5 (ST3 beta-galactoside alpha-2,3-sialyltransferase 5)
- CDPF1 (cysteine rich DPF motif domain containing 1)
- PTGS2 (prostaglandin-endoperoxide synthase 2)
- ID2 (inhibitor of DNA binding 2)
- SESN1 (sestrin 1)
- SQOR (sulfide quinone oxidoreductase)
- TICAM1 (TIR domain containing adaptor molecule 1)
- GCLM (glutamate-cysteine ligase modifier subunit)
- WIF1 (Wnt inhibitory factor 1)
- DCUN1D4 (defective in cullin neddylation 1 domain containing 4)
- GLRX (glutaredoxin)
- SQSTM1 (sequestosome 1)
- LRP10 (LDL receptor related protein 10)
- MCUR1 (mitochondrial calcium uniporter regulator 1)
- MLLT11 (MLLT11 transcription factor 7 cofactor)
- CBR1 (carbonyl reductase 1)
- ABCC2 (ATP binding cassette subfamily C member 2)
- GSR (glutathione-disulfide reductase)
- MRPL18 (mitochondrial ribosomal protein L18)
- LYN (LYN proto-oncogene, Src family tyrosine kinase)
- NQO1 (NAD(P)H quinone dehydrogenase 1)
- ABHD4 (abhydrolase domain containing 4, N-acyl phospholipase B)
- STAP2 (signal transducing adaptor family member 2)
- AMDHD2 (amidohydrolase domain containing 2)
- MAPKAPK2 (MAPK activated protein kinase 2)
- ATP6V0B (ATPase H+ transporting V0 subunit b)
- UBQLN2 (ubiquilin 2)
- AKR1C3 (aldo-keto reductase family 1 member C3)
- COQ10B (coenzyme Q10B)
- METRN (meteorin, glial cell differentiation regulator)
- ATP6V0C (ATPase H+ transporting V0 subunit c)
- RAB5IF (RAB5 interacting factor)
- ABCB6 (ATP binding cassette subfamily B member 6 (LAN blood group))
- UBE2A (ubiquitin conjugating enzyme E2 A)
- GNG5 (G protein subunit gamma 5)
- ASF1A (anti-silencing function 1A histone chaperone)
- BACE2 (beta-secretase 2)
- SDHC (succinate dehydrogenase complex subunit C)
- GTF2H5 (general transcription factor IIH subunit 5)
- DPM3 (dolichyl-phosphate mannosyltransferase subunit 3, regulatory)
- COA4 (cytochrome c oxidase assembly factor 4 homolog)
- NUS1 (NUS1 dehydrodolichyl diphosphate synthase subunit)
- FHOD1 (formin homology 2 domain containing 1)
- DUSP4 (dual specificity phosphatase 4)
- NDUFAF3 (NADH:ubiquinone oxidoreductase complex assembly factor 3)
- HPS5 (HPS5 biogenesis of lysosomal organelles complex 2 subunit 2)
- TSPAN13 (tetraspanin 13)
- FBXW7 (F-box and WD repeat domain containing 7)
- DUSP5 (dual specificity phosphatase 5)
- KLHL21 (kelch like family member 21)
- TMEM248 (transmembrane protein 248)
- NPC1 (NPC intracellular cholesterol transporter 1)

Decreased expression (67):
- CDC20 (cell division cycle 20)
- RPIA (ribose 5-phosphate isomerase A)
- HSPA8 (heat shock protein family A (Hsp70) member 8)
- NUP85 (nucleoporin 85)
- PSRC1 (proline and serine rich coiled-coil 1)
- CCNB2 (cyclin B2)
- TOP2A (DNA topoisomerase II alpha)
- STMN1 (stathmin 1)
- CDC45 (cell division cycle 45)
- BAD (BCL2 associated agonist of cell death)
- WASHC4 (WASH complex subunit 4)
- ANKRD10 (ankyrin repeat domain 10)
- NRIP1 (nuclear receptor interacting protein 1)
- IFRD2 (interferon related developmental regulator 2)
- SNX7 (sorting nexin 7)
- KCTD2 (potassium channel tetramerization domain containing 2)
- KIF15 (kinesin family member 15)
- UBE2C (ubiquitin conjugating enzyme E2 C)
- NCAPD2 (non-SMC condensin I complex subunit D2)
- ZNF318 (zinc finger protein 318)
- KIF20A (kinesin family member 20A)
- CD81 (CD81 molecule)
- KIF11 (kinesin family member 11)
- DDIT4 (DNA damage inducible transcript 4)
- KIF18A (kinesin family member 18A)
- SLC16A5 (solute carrier family 16 member 5)
- MRPS7 (mitochondrial ribosomal protein S7)
- PCDHGA5 (protocadherin gamma subfamily A, 5)
- CKMT2 (creatine kinase, mitochondrial 2)
- TRAIP (TRAF interacting protein)
- TOPBP1 (DNA topoisomerase II binding protein 1)
- NAT9 (N-acetyltransferase 9)
- ZNF112 (zinc finger protein 112)
- HROB (homologous recombination factor with OB-fold)
- KCND2 (potassium voltage-gated channel subfamily D member 2)
- ACSM1 (acyl-CoA synthetase medium chain family member 1)
- TUBA3E (tubulin alpha 3e)
- FILIP1L (filamin A interacting protein 1 like)
- AURKB (aurora kinase B)
- MYL1 (myosin light chain 1)
- SUMO4 (small ubiquitin like modifier 4)
- ASPM (assembly factor for spindle microtubules)
- DPF1 (double PHD fingers 1)
- KLHDC2 (kelch domain containing 2)
- SLC27A3 (solute carrier family 27 member 3)
- MRPL58 (mitochondrial ribosomal protein L58)
- HMGCR (3-hydroxy-3-methylglutaryl-CoA reductase)
- CEP72 (centrosomal protein 72)
- KLHL29 (kelch like family member 29)
- CDC25C (cell division cycle 25C)
- MYBPC2 (myosin binding protein C2)
- ARHGAP11A (Rho GTPase activating protein 11A)
- TMEM39B (transmembrane protein 39B)
- NUP107 (nucleoporin 107)
- HOXA2 (homeobox A2)
- KANSL1L (KAT8 regulatory NSL complex subunit 1 like)
- MSANTD2 (Myb/SANT DNA binding domain containing 2)
- CDH15 (cadherin 15)
- PCYOX1 (prenylcysteine oxidase 1)
- TNNT1 (troponin T1, slow skeletal type)
- NXF3 (nuclear RNA export factor 3)
- RNASE6 (ribonuclease A family member 6)
- ACADL (acyl-CoA dehydrogenase long chain)
- HOXA5 (homeobox A5)
- MB (myoglobin)
- ZBED5 (zinc finger BED-type containing 5)
- MYL3 (myosin light chain 3)
